Organism: Homo sapiens
Source: Enrichr library LINCS L1000 Chem Pert
Set type: genes differentially expressed after treatment with a drug or compound
Resource: https://clue.io/

Up-regulated or higher (26):
- AAK1 (AP2 associated kinase 1)
- ADK (adenosine kinase)
- AGPAT2 (1-acylglycerol-3-phosphate O-acyltransferase 2)
- AGXT (alanine--glyoxylate aminotransferase)
- AKAP13 (A-kinase anchoring protein 13)
- ATAD2 (ATPase family AAA domain containing 2)
- CDK16 (cyclin dependent kinase 16)
- CXCL2 (C-X-C motif chemokine ligand 2)
- DICER1 (dicer 1, ribonuclease III)
- DNTTIP2 (deoxynucleotidyltransferase terminal interacting protein 2)
- EIF4B (eukaryotic translation initiation factor 4B)
- GAR1 (GAR1 ribonucleoprotein)
- H2BC8 (H2B clustered histone 8)
- ICAM3 (intercellular adhesion molecule 3)
- KAT8 (lysine acetyltransferase 8)
- MAP2K2 (mitogen-activated protein kinase kinase 2)
- MEIS3P1 (Meis homeobox 3 pseudogene 1)
- MTMR7 (myotubularin related protein 7)
- NBR1 (NBR1 autophagy cargo receptor)
- NCR3 (natural cytotoxicity triggering receptor 3)
- NR2E3 (nuclear receptor subfamily 2 group E member 3)
- PTGES (prostaglandin E synthase)
- TCF20 (transcription factor 20)
- TGFBR2 (transforming growth factor beta receptor 2)
- ZNF821 (zinc finger protein 821)
- ZNF83 (zinc finger protein 83)

Down-regulated or lower (49):
- ARHGAP28 (Rho GTPase activating protein 28)
- DLGAP4 (DLG associated protein 4)
- FMO2 (flavin containing dimethylaniline monoxygenase 2)
- ZNF768 (zinc finger protein 768)
- AGL (amylo-alpha-1,6-glucosidase and 4-alpha-glucanotransferase)
- RRAGA (Ras related GTP binding A)
- HAVCR1 (hepatitis A virus cellular receptor 1)
- ASPN (asporin)
- EHMT1 (euchromatic histone lysine methyltransferase 1)
- ALX3 (ALX homeobox 3)
- ARHGAP25 (Rho GTPase activating protein 25)
- CLEC4M (C-type lectin domain family 4 member M)
- EPHA3 (EPH receptor A3)
- CCL5 (C-C motif chemokine ligand 5)
- CPNE6 (copine 6)
- FAM149B1 (family with sequence similarity 149 member B1)
- JPT2 (Jupiter microtubule associated homolog 2)
- GYG2 (glycogenin 2)
- CTBS (chitobiase)
- NALF2 (NALCN channel auxiliary factor 2)
- ARRB2 (arrestin beta 2)
- SLC5A6 (solute carrier family 5 member 6)
- BBX (BBX high mobility group box domain containing)
- ATP2B1 (ATPase plasma membrane Ca2+ transporting 1)
- HNRNPH2 (heterogeneous nuclear ribonucleoprotein H2)
- BAHCC1 (BAH domain and coiled-coil containing 1)
- DDIT4 (DNA damage inducible transcript 4)
- CDC40 (cell division cycle 40)
- REEP4 (receptor accessory protein 4)
- AKTIP (AKT interacting protein)
- APOOL (apolipoprotein O like)
- SH3BP5 (SH3 domain binding protein 5)
- CEP85 (centrosomal protein 85)
- DHRS7 (dehydrogenase/reductase 7)
- BCR (BCR activator of RhoGEF and GTPase)
- FFAR2 (free fatty acid receptor 2)
- FGF5 (fibroblast growth factor 5)
- AQP1 (aquaporin 1 (Colton blood group))
- SEC63 (SEC63 protein translocation regulator)
- CYP51A1 (cytochrome P450 family 51 subfamily A member 1)
- ATXN10 (ataxin 10)
- DTNA (dystrobrevin alpha)
- CENPS (centromere protein S)
- ARMH3 (armadillo like helical domain containing 3)
- HDAC6 (histone deacetylase 6)
- CA4 (carbonic anhydrase 4)
- CARMIL1 (capping protein regulator and myosin 1 linker 1)
- DKK3 (dickkopf Wnt signaling pathway inhibitor 3)
- PTPRC (protein tyrosine phosphatase receptor type C)

Gene list: CPC018 HEPG2 6H-pd 98059-10.0
